# HNRNPU-AS1 OE human GSE9951 sample 1583

Organism: Homo sapiens
Source: Enrichr library Gene Perturbations from GEO
Set type: genes differentially expressed after knockdown, knockout, mutation or overexpression of the named gene
Resource: http://www.ncbi.nlm.nih.gov/geo/

Up-regulated or higher (320):
ABL1, ACSF2, ACSS2, ACTG1, ACTN4, ADM, AKAP12, AKR1B10, ALDH1L2, ALDH2, ANKRD20A3P, ANKRD20A9P, ANKRD36, APOBEC3B, ARL17B, ARMC5, ARPC4, ARSI, ASNS, ASS1, AXL, BCL2A1, BEX2, BNIP3L, BSG,
BST2, C1R, C6orf62, C7orf57, CA2, CALR, CAPG, CCDC146, CCDC74A, CCDC80, CCK, CCL20, CD160, CDA, CDH3, CELF2-AS1, CFAP251, CFAP47, CHST2, CILP, CLDN1, CLIC3, CLIC4, CLIP2, CMPK2,
COPG2IT1, CORO2B, COXFA4L3, CPNE2, CRABP2, CRELD2, CRIP1, CSRP1, CTHRC1, CUX2, CXCL16, CXCL3, CXCL8, CYP1A1, CYP20A1, CYP24A1, CYS1, DAW1, DDX60L, DIRAS3, DMKN, DNAJC1, DYNLRB2, ECH1, EGR3,
EOLA1, EPPIN, EPPK1, ERFE, FADS3, FAM167A, FBLN2, FBLN5, FBXO6, FKBP1B, FLJ37201, FLJ44896, FOS, FTH1, G0S2, GABARAP, GABPB1-AS1, GAS6, GBP1, GBP2, GFPT2, GJD2, GLIPR1, GMPPA, GPAT3,
GPR78, GPX4, GSTA1, GSTM1, GUSBP3, H19, H2AC6, H2BC12, H2BC12L, H2BC5, H2BC7, HADH, HERPUD1, HHAT, HOMER2, HS3ST2, HSP90B1, HSPA5, HSPB1, IAH1, IFI35, IFI44L, IFITM1, IFITM2, IFNE,
IGFBP3, IGFL1, IL12RB2, IL13RA2, IL18R1, IL1B, IL32, IL36G, IMPA2, INPP1, IRF7, ISG15, ITGA2, JUP, KCNA4, KCNS3, KIFC2, KLRC1, KRT15, KRT17P5, KRT34, KRT75, KRT80, KRTAP2-3, LAMP3,
LGALS3BP, LIF, LINC00115, LINC00869, LINC00879, LINC01133, LINC01142, LINC01448, LKAAEAR1, LOC100128175, LOC100130476, LOC100286895, LOC100287497, LOC100506318, LOC100507226, LOC100507376, LOC100507642, LOC100510649, LOC100510692, LOC101928335, LOC339468, LOC439938, LOX, LURAP1L, LYPD3,
MAD1L1, MAMLD1, MANF, MAP3K14, MARCHF2, MDK, MEP1B, MGARP, MGLL, MID2, MIR100HG, MPZL2, MTPN, MX1, MX2, MXRA5, MYADM, MYH9, MYL7, MYL9, NCF2, NDRG1, NEFH, NIBAN1, NME9,
NMI, NOL12, NPTX1, NPTX2, NR4A2, NTAN1, NUPR1, NYNRIN, OAS1, OLFML2A, OLR1, OR5V1, OVAAL, P4HB, PARP12, PCDH7, PCK2, PCYOX1L, PEAR1, PHGDH, PIK3C2G, PLAT, PLPP3, PLPP4, POTEM,
PPARD, PPL, PPP1CA, PPP1R14C, PPP1R14D, PPP3R1, PRDX5, PSAT1, PSMB8, PSMB9, PSMC3, PSME1, PSORS1C2, PYCARD, QPCT, RAB7B, RASEF, RBKS, REPS2, RFPL1S, RGS2, RHCG, RIPPLY3, RPS27L, RRAS,
RWDD2B, RYR1, SAA2, SDC4, SDCBP2, SEC24B-AS1, SELENOM, SELENOS, SELP, SERPINA3, SERPINB2, SERPINB4, SERPINB7, SERPINH1, SETP4, SHISA2, SHMT2, SIRT7, SLC1A4, SLC2A10, SLC41A2, SLC49A4, SLCO2A1, SMAP2, SMCO4,
SNORA71B, SPATA18, ST6GALNAC2, STC2, SYNC, SYNE3, TAP1, TENM2, TET1, THBD, TIMP2, TM6SF1, TM7SF3, TMEM158, TMEM200A, TMEM40, TNFAIP3, TNS1, TP53INP2, TP53TG1, TPM1, TPM4, TRIM22, TSTD1, TUBA1A,
TUBB2A, TYRP1, UBE2L6, UGT1A10, UGT1A4, ULBP2, VLDLR, VMA22, WARS1, WBP1, WT1-AS, YBX2, ZBTB6, ZBTB7C-AS2, ZFP37, ZFYVE21, ZNF32, ZNF492, ZNF595, ZNF702P

Down-regulated or lower (279):
ABCA17P, ABCA3, ABCG5, AGPS, ALDH16A1, AMH, AMIGO2, AMN1, ANKEF1, ANKRD36B, ANTKMT, ARHGAP15, ARHGAP18, ARHGAP19, ARL4A, ARRDC4, ASAP1-IT1, BLM, BRCA1, BUB1B, C15orf61, C20orf204, C4orf46, C5orf34, CCDC138,
CCDST, CCNA2, CCRL2, CDC7, CEBPZ, CELP, CENPC, CENPK, CENPQ, CEP131, CEP76, CGB5, CHIA, CHST8, CIPC, CKAP2L, CMSS1, COL9A3, CPSF3, CYMP, DEPDC1B, DIS3L, DLGAP5, DNER, DTL,
EBNA1BP2, ECSIT, EFCAB7, EHHADH, EID2, EMC6, EMILIN1, EPS8, ERCC5, ERCC6L, EXOC3L4, EXOSC9, EZH2, FAM236A, FANCL, FIRRM, FJX1, FLJ30679, FLJ33544, FLRT2, FNDC11, FZD10, FZD9, GAL, GARIN1A,
GEN1, GFI1, GGTLC1, GJA1, GLMN, GPATCH3, GRK1, GSG1L, GUF1, GZMM, HCP5, HHIPL2, HS6ST2, HSPC088, ICAM4, IGFALS, INPP4B, INTS2, INTS8, ISL2, JMY, KCNJ12, KHDC3L, KIAA1586, KIF11,
KIF15, KLHL13, KLHL15, KLHL40, KRTDAP, LAMB1, LCLAT1, LCN2, LIN54, LINC00620, LINC01504, LINC01816, LINC02899, LLGL1, LOC100130938, LOC100270804, LOC100288104, LOC100506718, LOC100506882, LOC100506935, LOC100507054, LOC100507307, LOC100507506, LOC100507636, LOC100510080,
LOC100510542, LOC101927604, LOC101928516, LOC283737, LOC285835, LOC340357, LOC439951, LOC653602, LOC729580, LPAR3, LRIG3, LY6G6F, LY75, MASTL, MATCAP2, MCM10, MELK, MGC10814, MIEF2, MIR646HG, MLN, MMP1, MNS1, MOS, MT1M,
MTURN, MYO1H, NAA80, NADK2, NCAPG, NCAPG2, NCAPH, NDC80, NEIL3, NEK7, NEUROG3, NMRAL2P, NR1D2, NRIP2, NUF2, NUP107, NUP155, OIP5, PARPBP, PBK, PBX4, PCDHA3, PCMTD1, PCOLCE2, PDK1,
PHACTR3, PHETA1, PI3, PITX3, PLA2G4A, PLIN4, PLPPR3, PLS1, PMCH, PNLIPRP3, POLA1, PPWD1, PRDM10, PRIM1, PTGR2, PTPRG, PTPRZ1, PXN-AS1, RAD51AP1, RAMP2, RASA4B, RASL12, RDH14, RELB, RIC3,
RINT1, RMI1, ROBO1, ROM1, RUMY4, RWDD4, S100A8, SASS6, SCARNA2, SCFD2, SCG5, SCUBE1, SFXN2, SHCBP1, SIGLEC9, SLC19A2, SLC39A10, SLC39A2, SLC46A3, SLC4A3, SLC6A15, SLC6A7, SLITRK5, SLITRK6, SMC2,
SMG1P3, SNHG3, SOAT1, SPC24, SPC25, SPEF1, SPEM1, SPESP1, SPIN4, SPRR1B, SSX5, ST8SIA5, STEAP1, STEAP1B, STIL, STK32C, STYXL2, SYT5, TACC3, TBXAS1, TCERG1, TEKTL1, TFF3, TFPI2, THBS2,
TIGD2, TIPIN, TMEM117, TMEM154, TMEM69, TNFRSF6B, TOP2B, TREM2, TRIM6, TRMT2A, TRPM2, TSPYL5, TTK, TTTY14, TUBA8, UBXN8, UQCC3, WDHD1, WDR24, WDR36, WRN, ZBED10P, ZMYM1, ZNF165, ZNF322,
ZNF367, ZNRF2, ZSWIM5, ZSWIM9

Study: GSE9951
